# RXRA

Organism: Homo sapiens
Source: Harmonizome dataset CM4AI KOLF21J CRISPRi Gene Perturbation Atlas
Set type: gene perturbation
Association: gene-gene perturbation associations by differential expression of gene A following perturbation of gene B
Measurement: gene expression by RNA-seq

retinoid X receptor, alpha. Retinoid X receptors (RXRs) and retinoic acid receptors (RARs) are nuclear receptors that mediate the biological effects of retinoids by their involvement in retinoic acid-mediated gene activation. These receptors function as transcription factors by binding as homodimers or heterodimers to specific sequences in the promoters of target genes. The protein encoded by this gene is a member of the steroid and thyroid hormone receptor superfamily of transcriptional regulators. Alternative splicing of this gene results in multiple transcript variants. [provided by RefSeq, May 2014] (NCBI Entrez Gene Database, 6256)

Increased expression (225):
P2RY11, CSPG4, KLHDC8A, NPFF, MEIKIN, LRG1, IMPG2, F5, POTEJ, SDR16C5, PLGLB1, BBS5, LRRC71, FAM221B, ANXA13, SLC45A2, RFX6, BFSP2, CIMIP4, CFI, NANOS3, KIF1C-AS1, MLANA, NSG2, TNS2,
ALDH8A1, ATP13A4, MYLK2, SLC2A7, NXPH3, TRPV6, OLIG3, FGF17, STRA8, DMRTC1B, GPR55, HEATR9, PCDHGB3, CASP4, FNDC7, SLC30A4, HAS1, PTGER1, PITX3, RDH16, EVPL, KCNU1, MAS1, PRDM12, NPIPA8,
GNG13, CRIP1, HOXB3, TTLL8, UBA7, LGI1, MGARP, PCDH8, CACNG3, ARHGEF3, EPCIP, HBG2, PNLIPRP1, FMO2, C1QTNF9B, ABCC11, ZNF441, LY6K, GATA4, C1orf74, KY, FAM240C, FAM240A, CFAP97D2, EZHIP,
TERB1, CIROP, MARCHF2, GIPC3, MROH5, COX8C, PABPC1L2B, LOC124906892, OR2A5, SCARA5, NRN1, FAM187B, CEMP1, DNAJC5G, SLC6A1, SLC35D3, PCDHB11, FOXI2, RNF113B, TLR7, SIM2, GOLGA7B, CXCL16, SCN10A, CLIP4,
SLC5A7, LOXL4, OTC, PSKH2, RANBP3L, EMP1, RPS29, BAHCC1, IL1A, LOC102723971, TEX19, CYP26B1, CPA3, CD53, KCNS1, AQP7, SPATA31A1, OR9A2, CTAGE4, PTGIR, SMIM23, CD27, RARA, GRIN3A, LRRK2,
TMEM31, LHX2, PLCD4, LYPD5, TRIM7, ORM1, GPR149, LRRN4, NLRP14, NTN5, SPHKAP, KLK9, KLK6, SAMD7, TBX1, HK3, MESP1, TF, TPPP3, SCNN1B, ADAMDEC1, UBQLNL, SUN3, CPO, ANGPTL3,
RHAG, TTC36, APOL1, NLRP5, PF4V1, OR56B1, SHOX2, PPY, NOG, GRIN1, TMEM156, RAB7B, SERPINC1, RNF148, EHF, KPNA7, IFITM10, ADCY2, SNX31, RMND5A, AMMECR1, GPR20, TBC1D9, CD300A, ATRIP,
PNP, FAM151A, CPLX2, GGCX, PNPLA3, LRRC49, ZNF316, PRICKLE2, GPR108, TMPRSS11E, SUPT16H, TAC4, ADH4, SHE, SPAG17, KRT19, CA14, CIART, LGALS14, COPS7A, RAPGEFL1, CDKL1, RHEBL1, MRPS18A, GXYLT1,
RPP21, CHSY3, DHX34, NEXMIF, ZFAND5, RBM18, IGSF3, ZBTB7C, AMZ2, TAF9, NOL12, DYRK1A, SLC36A4, TCP1, ERMP1, GCNT4, TTC39C, FGF4, ASXL3, PAWR, DSC2, RYBP, GTF3C3, PRKACB, BRAT1

Decreased expression (112):
- CDKL4 (cyclin dependent kinase like 4)
- HDGF (heparin binding growth factor)
- PTGER3 (prostaglandin E receptor 3)
- S1PR5 (sphingosine-1-phosphate receptor 5)
- NHLH2 (nescient helix-loop-helix 2)
- IFT70A (intraflagellar transport 70A)
- PLIN5 (perilipin 5)
- TEX264 (testis expressed 264, ER-phagy receptor)
- SPESP1 (sperm equatorial segment protein 1)
- IQCC (IQ motif containing C)
- PON1 (paraoxonase 1)
- TMEM100 (transmembrane protein 100)
- TUBB3 (tubulin beta 3 class III)
- CIMAP2 (ciliary microtubule associated protein 2)
- MFAP5 (microfibril associated protein 5)
- ADAMTSL2 (ADAMTS like 2)
- TTLL2 (tubulin tyrosine ligase like 2)
- GRID1 (glutamate ionotropic receptor delta type subunit 1)
- PSMF1 (proteasome inhibitor subunit 1)
- FAM181B (family with sequence similarity 181 member B)
- PRSS27 (serine protease 27)
- SLC46A2 (solute carrier family 46 member 2)
- ALDH7A1 (aldehyde dehydrogenase 7 family member A1)
- KLF12 (KLF transcription factor 12)
- TNS1-AS1 (TNS1 antisense RNA 1)
- PLPPR1 (phospholipid phosphatase related 1)
- TTLL13 (tubulin tyrosine ligase like 13)
- RAG2 (recombination activating 2)
- YIPF7 (Yip1 domain family member 7)
- FMO3 (flavin containing dimethylaniline monoxygenase 3)
- SLC25A6 (solute carrier family 25 member 6)
- COL13A1 (collagen type XIII alpha 1 chain)
- NPIPB7 (nuclear pore complex interacting protein family member B7)
- C6orf118 (chromosome 6 open reading frame 118)
- CXCL14 (C-X-C motif chemokine ligand 14)
- ULBP3 (UL16 binding protein 3)
- IDO2 (indoleamine 2,3-dioxygenase 2)
- ZFP28 (ZFP28 zinc finger protein)
- GMNC (geminin coiled-coil domain containing)
- ZNF317 (zinc finger protein 317)
- MROH7 (maestro heat like repeat family member 7)
- CAGE1 (cancer antigen 1)
- SCN1B (sodium voltage-gated channel beta subunit 1)
- HSD17B13 (hydroxysteroid 17-beta dehydrogenase 13)
- AMIGO1 (adhesion molecule with Ig like domain 1)
- TCEANC (transcription elongation factor A N-terminal and central domain containing)
- PTGDS (prostaglandin D2 synthase)
- NTSR1 (neurotensin receptor 1)
- PIK3IP1 (phosphoinositide-3-kinase interacting protein 1)
- SHISA8 (shisa family member 8)
- CST1 (cystatin SN)
- PNMT (phenylethanolamine N-methyltransferase)
- SLA (Src like adaptor)
- ZNF624 (zinc finger protein 624)
- RPRD1A (regulation of nuclear pre-mRNA domain containing 1A)
- GATAD2A (GATA zinc finger domain containing 2A)
- GLIPR1 (GLI pathogenesis related 1)
- RSPH10B (radial spoke head 10 homolog B)
- BMP2 (bone morphogenetic protein 2)
- LDHAL6A (lactate dehydrogenase A like 6A)
- PALS1 (protein associated with LIN7 1, MAGUK p55 family member)
- COL4A3 (collagen type IV alpha 3 chain)
- H2BC17 (H2B clustered histone 17)
- EXOC7 (exocyst complex component 7)
- NOS1 (nitric oxide synthase 1)
- ARL11 (ARF like GTPase 11)
- TOMM20L (translocase of outer mitochondrial membrane 20 like)
- TAP1 (transporter 1, ATP binding cassette subfamily B member)
- GRIK4 (glutamate ionotropic receptor kainate type subunit 4)
- LHFPL3 (LHFPL tetraspan subfamily member 3)
- CTDSPL (CTD small phosphatase like)
- SLC7A14 (solute carrier family 7 member 14)
- GLRA2 (glycine receptor alpha 2)
- DPYSL4 (dihydropyrimidinase like 4)
- PPP3CC (protein phosphatase 3 catalytic subunit gamma)
- ANKRD54 (ankyrin repeat domain 54)
- ZNF385D (zinc finger protein 385D)
- CWC15 (CWC15 spliceosome associated protein)
- SLC37A1 (solute carrier family 37 member 1)
- ITGA2 (integrin subunit alpha 2)
- OSTF1 (osteoclast stimulating factor 1)
- SPATA6L (spermatogenesis associated 6 like)
- TEX14 (testis expressed 14, intercellular bridge forming factor)
- VPS72 (vacuolar protein sorting 72 homolog)
- LRRC3 (leucine rich repeat containing 3)
- FBRS (fibrosin)
- BBC3 (BCL2 binding component 3)
- MAST3 (microtubule associated serine/threonine kinase 3)
- TMEM50B (transmembrane protein 50B)
- BBIP1 (BBSome interacting protein 1)
- EYA4 (EYA transcriptional coactivator and phosphatase 4)
- PKD2L2 (polycystin 2 like 2, transient receptor potential cation channel)
- RIN3 (Ras and Rab interactor 3)
- HMGB2 (high mobility group box 2)
- MICALL1 (MICAL like 1)
- IFNGR1 (interferon gamma receptor 1)
- SERINC2 (serine incorporator 2)
- INCENP (inner centromere protein)
- AK4 (adenylate kinase 4)
- CDK18 (cyclin dependent kinase 18)
- PTPMT1 (protein tyrosine phosphatase mitochondrial 1)
- CATSPERG (catsper channel auxiliary subunit gamma)
- HEXD (hexosaminidase D)
- CCZ1 (CCZ1 vacuolar protein trafficking and biogenesis associated)
- CCNYL1 (cyclin Y like 1)
- ZNF789 (zinc finger protein 789)
- SLC6A8 (solute carrier family 6 member 8)
- DMGDH (dimethylglycine dehydrogenase)
- ZC3H6 (zinc finger CCCH-type containing 6)
- DCHS1 (dachsous cadherin-related 1)
- SFPQ (splicing factor proline and glutamine rich)
- SPATA12 (spermatogenesis associated 12)
